Organism: Homo sapiens
Source: Harmonizome dataset CM4AI KOLF21J CRISPRi Gene Perturbation Atlas
Set type: gene perturbation
Association: gene-gene perturbation associations by differential expression of gene A following perturbation of gene B
Measurement: gene expression by RNA-seq

Increased expression (213):
CDH18, HIGD1C, CD22, ERVFRD-1, NXPH3, CALR3, DGCR6, ADH1A, RHAG, GCSAML, ENTHD1, SULT6B1, NPFF, FAM186A, ALX4, ASB15, HLA-DMB, SIX2, BNIP5, IL18R1, UBE2L5, ABCA13, DMP1, GLUD2, SACK1A,
VWA5B2, MUC6, AKR1C2, SPINK4, DUXB, SCN2B, PHYHIPL, CD14, HSPB6, FOXA2, GNAT3, MS4A15, OR7A17, CELA1, DLX4, DLL4, S100A1, NPIPA7, C3orf22, AVPR2, UNC13C, TM4SF20, TKTL1, SLC16A8, SCNN1G,
RPE65, SSTR5, ARSF, KRT23, SPOCK2, CFAP97D2, ROPN1B, GPX5, MYH6, OR52E5, OR51M1, GATA6, CDC42BPG, MOV10L1, YIPF7, STING1, MYMK, SEPTIN12, PPDPFL, SPATA46, CALHM5, CBLIF, SMIM41, ALPG, VCX3B,
ALG10B, C7orf57, EDAR, CLDN5, DNMT3L, OR2A25, TAS2R39, SLCO1B3, TMPRSS11D, HLX, OLAH, C10orf67, PGLYRP2, S100B, CDSN, EXOC3L4, RNF113B, SH3TC1, BHLHA9, HAPLN2, NAPSA, ASTL, TCEA1, DLX3, OTOP3,
PCDHGB1, TAGAP, SLC6A20, QRFP, CEACAM16, MAGEB17, SEC22C, PRSS54, DBX2, TRIM7, FUT5, NYX, OR56A4, CTAGE15, TG, GRAP, P2RY13, MCCD1, FOXE3, FAM209B, SPATA9, SAMD7, TRIM55, ANKRD55, GOLGA6B,
IGFALS, PLA2G12B, C2orf66, NOX3, ADORA3, CHRM4, CD8A, BANF2, CLEC18B, FKBP1C, ERAP2, CHRDL2, LPO, PASD1, CD3E, EN1, SPDEF, NXPH4, CYP7A1, GAD2, SPON2, ANGPTL6, GALR3, PRAP1, ANKRD2,
NAT2, THSD1, LVRN, TCN1, HPGDS, RSPH9, CER1, TAFA1, H3C6, ART4, MMAA, CRYAB, PRIM1, SEMA4A, NQO1, MBNL3, ABL1, LSM8, KLHL7, STRN, CD200, MEIKIN, ADCY10, HIKESHI, LOC124903372,
COP1, CDCA2, CEP162, MITD1, KRT17, ARHGEF39, AHCY, SUMO2, TNFSF11, UBE2D3, RNGTT, ACAA2, CNOT6, STPG1, TBK1, POLR3F, TMEM52, FHL3, PDZD11, COA8, RINL, CCDC47, MSL3, NAA60, RP2,
RMND5B, TMEM63C, WDR6, AQR, CCDC86, LIPA, MYO5C, FDX1, THAP8, IFT38, DDX21, CSNK2B, SOWAHD

Decreased expression (132):
- RIPPLY2 (ripply transcriptional repressor 2)
- LOC124906010 (uncharacterized LOC124906010)
- CILP2 (cartilage intermediate layer protein 2)
- LDLRAD2 (low density lipoprotein receptor class A domain containing 2)
- ICAM1 (intercellular adhesion molecule 1)
- IGFBP3 (insulin like growth factor binding protein 3)
- BCHE (butyrylcholinesterase)
- ARHGAP20 (Rho GTPase activating protein 20)
- POTEI (POTE ankyrin domain family member I)
- KCNS1 (potassium voltage-gated channel modifier subfamily S member 1)
- C5AR1 (complement C5a receptor 1)
- RS1 (retinoschisin 1)
- OST4 (oligosaccharyltransferase complex subunit 4, non-catalytic)
- PTPRQ (protein tyrosine phosphatase receptor type Q)
- FBP1 (fructose-bisphosphatase 1)
- MANSC1 (MANSC domain containing 1)
- CLDN9 (claudin 9)
- FAM3D (FAM3 metabolism regulating signaling molecule D)
- HRH4 (histamine receptor H4)
- MANEAL (mannosidase endo-alpha like)
- CPLX1 (complexin 1)
- TMC8 (transmembrane channel like 8)
- CLEC19A (C-type lectin domain containing 19A)
- HES7 (hes family bHLH transcription factor 7)
- RASGRF1 (Ras protein specific guanine nucleotide releasing factor 1)
- JRKL (JRK like)
- ANGPTL3 (angiopoietin like 3)
- ASF1B (anti-silencing function 1B histone chaperone)
- RP1L1 (RP1 like 1)
- ARGFX (arginine-fifty homeobox)
- VPS8 (VPS8 subunit of CORVET complex)
- SH3TC2 (SH3 domain and tetratricopeptide repeats 2)
- RCC1L (RCC1 like)
- SIAH3 (siah E3 ubiquitin protein ligase family member 3)
- MGAM (maltase-glucoamylase)
- FAM151A (family with sequence similarity 151 member A)
- TSLP (thymic stromal lymphopoietin)
- ESPNL (espin like)
- CTSF (cathepsin F)
- ODAD1 (outer dynein arm docking complex subunit 1)
- LGALS14 (galectin 14)
- SERPINB8 (serpin family B member 8)
- RASA4 (RAS p21 protein activator 4)
- SERPINA5 (serpin family A member 5)
- SERPINB4 (serpin family B member 4)
- MAP3K19 (mitogen-activated protein kinase kinase kinase 19)
- PHACTR2 (phosphatase and actin regulator 2)
- ABCB11 (ATP binding cassette subfamily B member 11)
- HPX (hemopexin)
- CBX8 (chromobox 8)
- DRD3 (dopamine receptor D3)
- RASGRP3 (RAS guanyl releasing protein 3)
- ACTR8 (actin related protein 8)
- GABRQ (gamma-aminobutyric acid type A receptor subunit theta)
- LOC124902694 (uncharacterized LOC124902694)
- ZNG1F (Zn regulated GTPase metalloprotein activator 1F)
- CHD5 (chromodomain helicase DNA binding protein 5)
- INKA1 (inka box actin regulator 1)
- MUC19 (mucin 19, oligomeric (gene/pseudogene))
- GRIN2C (glutamate ionotropic receptor NMDA type subunit 2C)
- PRPF3 (pre-mRNA processing factor 3)
- UBE2C (ubiquitin conjugating enzyme E2 C)
- PCDHGA10 (protocadherin gamma subfamily A, 10)
- SLC6A6 (solute carrier family 6 member 6)
- HM13 (histocompatibility minor 13)
- CRTAC1 (cartilage acidic protein 1)
- ACSS1 (acyl-CoA synthetase short chain family member 1)
- UCKL1 (uridine-cytidine kinase 1 like 1)
- CEACAM1 (CEA cell adhesion molecule 1)
- DTYMK (deoxythymidylate kinase)
- LAMTOR5 (late endosomal/lysosomal adaptor, MAPK and MTOR activator 5)
- H4C11 (H4 clustered histone 11)
- MINPP1 (multiple inositol-polyphosphate phosphatase 1)
- CNIH4 (cornichon family member 4)
- L3MBTL2 (L3MBTL histone methyl-lysine binding protein 2)
- RPLP2 (ribosomal protein lateral stalk subunit P2)
- RPL32 (ribosomal protein L32)
- B3GAT2 (beta-1,3-glucuronyltransferase 2)
- R3HCC1L (R3H domain and coiled-coil containing 1 like)
- IFT22 (intraflagellar transport 22)
- MARCHF4 (membrane associated ring-CH-type finger 4)
- MMP21 (matrix metallopeptidase 21)
- ENTREP3 (endosomal transmembrane epsin interactor 3)
- LCAT (lecithin-cholesterol acyltransferase)
- POLA1 (DNA polymerase alpha 1, catalytic subunit)
- ANKRD7 (ankyrin repeat domain 7)
- SFN (stratifin)
- SPN (sialophorin)
- ITGA7 (integrin subunit alpha 7)
- NKX1-2 (NK1 homeobox 2)
- COX11 (cytochrome c oxidase copper chaperone COX11)
- TWF2 (twinfilin actin binding protein 2)
- AJUBA (ajuba LIM protein)
- PRPF38B (pre-mRNA processing factor 38B)
- SCN9A (sodium voltage-gated channel alpha subunit 9)
- MTDH (metadherin)
- NELFA (negative elongation factor complex member A)
- TPM1 (tropomyosin 1)
- VPS41 (VPS41 subunit of HOPS complex)
- OR1F1 (olfactory receptor family 1 subfamily F member 1)
- CCNI (cyclin I)
- LYRM2 (LYR motif containing 2)
- RNF5 (ring finger protein 5)
- BMP2 (bone morphogenetic protein 2)
- BPHL (biphenyl hydrolase like)
- ZBTB7A (zinc finger and BTB domain containing 7A)
- MKKS (MKKS centrosomal shuttling protein)
- MYBBP1A (MYB binding protein 1a)
- RAP2A (RAP2A, member of RAS oncogene family)
- ASGR1 (asialoglycoprotein receptor 1)
- IPO8 (importin 8)
- POLR2D (RNA polymerase II subunit D)
- HPS6 (HPS6 biogenesis of lysosomal organelles complex 2 subunit 3)
- TDRD1 (tudor domain containing 1)
- CCDC158 (coiled-coil domain containing 158)
- TMEM67 (transmembrane protein 67)
- SNRNP27 (small nuclear ribonucleoprotein U4/U6.U5 subunit 27)
- MYO15A (myosin XVA)
- FEZF1 (FEZ family zinc finger 1)
- CTSC (cathepsin C)
- GPR139 (G protein-coupled receptor 139)
- VPS53 (VPS53 subunit of GARP complex)
- IARS2 (isoleucyl-tRNA synthetase 2, mitochondrial)
- GPNMB (glycoprotein nmb)
- CPQ (carboxypeptidase Q)
- KCNH7 (potassium voltage-gated channel subfamily H member 7)
- CIART (circadian associated repressor of transcription)
- ALG8 (ALG8 alpha-1,3-glucosyltransferase)
- PBX1 (PBX homeobox 1)
- BIVM (basic, immunoglobulin-like variable motif containing)
- C17orf75 (chromosome 17 open reading frame 75)
- RNF113A (ring finger protein 113A)

Gene list: TRIP10
thyroid hormone receptor interactor 10.  (NCBI Entrez Gene Database, 9322)
